Organism: Mus musculus
Source: Enrichr library Aging Perturbations from GEO
Set type: genes differentially expressed between older and younger samples
Resource: http://www.ncbi.nlm.nih.gov/geo/

Up-regulated or higher (331):
Abca2, Abcd3, Acot7, Actr2, Aimp1, Aktip, Aldoa, Aldoc, Amd1, Amotl2, Ank2, Ap3d1, Aph1a, Aplp2, Arl6ip5, Atp1a3, Atp1b1, Atp5mc3, Atp5pf, Atp6v0c, Atp6v1a, Atxn7l3b, B3galt5, Bag1, Bcas1,
Brsk1, Btbd1, C1qbp, Cadps, Calm1, Calm3, Camk2g, Cand1, Cbarp, Cd164, Cdc50a, Cdr2, Cds1, Cend1, Chga, Chgb, Chmp7, Chn1, Cib1, Cisd1, Clcn3, Cops9, Cox6a1, Cox7a2, Cox7b,
Cox7c, Cpe, Cpeb4, Csde1, Csrp1, Ctss, Ddx17, Ddx23, Ddx3x, Ddx5, Ddx6, Dhx9, Dlst, Dmxl2, Dnajc7, Dnm1, Dock1, Dpp6, Dpysl2, Dtx3, Dync1h1, Dync1i2, Dynll2, Dynlt3, Echdc1,
Eid1, Eif3e, Eif4a2, Emc4, Eml1, Eml2, Eno2, Enpp4, Entpd6, Epb41l3, Epdr1, Eps15, Erh, Ermp1, Esd, Etnk1, Fabp7, Faim2, Fbxo11, Fbxo3, Fbxw11, Fyttd1, G3bp2, Gabarapl1, Gamt,
Gap43, Gdi1, Ghitm, Gja1, Glrb, Glrx, Glud1, Glyr1, Got1, Gprc5b, Gsta1, Gtf2i, Herc2, Hmgb1-ps7, Hmgn3, Hnrnpu, Hspa4, Hspa5, Hspa8, Hspd1, Htr2c, Ids, Ifrd2, Ilk, Inpp4a,
Irgq, Itfg1, Itm2c, Klhl13, Ktn1, Lamtor2, Laptm4a, Ldhb, Limk1, LOC100360150, LOC100363005, LOC100363275, LOC100912222, LOC301124, LOC498750, LOC679823, LOC683751, LOC689663, Lpar1, Fez1, Maged1, Magee1, Mapk8ip1, Mdh1, Metrn,
Mgst1, Mmd2, Mog, Pfn2, Mrfap1, Msi2, Psap, Mvb12b, Myef2, Myh10, Nap1l1, Nap1l3, Nap1l5, Nars1, Nbr1, Ncdn, Nckap1, Ndn, Ndufab1, Ndufb3, Ndufb4, Ndufc2, Ndufs5, Nefh, Nefl,
Nefm, Nono, Nop56, Nptn, Nptx1, Nsf, Nub1, Nucb1, Ociad1, Ola1, Pafah1b1, Pals1, Papss1, Pbx2, Pbx3, Pcbp2, Pdcd10, Pdia3, Pdia6, Pfdn6, Pgd, Pin1, Pink1, Pitpna, Pllp,
Ppid, Ppp1cb, Ppp1cc, Ppp3ca, Ppp3r1, Praf2, Prdx1, Prdx6, Prpf19, Prrt1, Psma7, Psmb7, Psmc5, Ptma, Ptp4a1, Qdpr, Rab14, Rab28, Rab5c, Rab6b, Rad23b, Rap1gds1, Rapgef5, Rasgrf1, Reep1,
Retreg3, RGD1309676, Rhoa, Rhob, Rnasek, RNASET2, Rnd2, Rnf146, Rpl21, Rpl22l1, Rpl36a, Rpl37, Rpl5, Rpl6, Rps11, Rps16, Rps19, Rps8, Rraga, Rtn1, Rtn4, S100a16, Scd1, Scg5, Sdha,
Sec11c, Secisbp2l, Selenow, Sem1, Serinc1, Serinc3, Set, Sh3glb2, Slc12a6, Slc22a17, Slc24a2, Slc38a2, Slc39a1, Slc5a7, Slc6a11, Snhg11, Snx17, Acat2, Sod2, Sparcl1, Sptan1, Srsf5, Stard3nl, Stau1, Steap2,
Stip1, Stmn1, Stmn4, Strn3, Stx1b, Stxbp3, Sult4a1, Sumo1, Swi5, Syngr3, Syp, Tax1bp1, Tbca, Tcaf1, Thy1, Tmcc2, Tmem150c, Tmem47, Tnpo1, Tom1l2, Trim2, Trim35, Tsc22d1, Tspyl1, Tspyl4,
Ttyh1, Tubb2a, Tubb2b, Tubb3, Tvp23b, Uba3, Ube2d2a, Ube2e3, Ube2o, Uba52, Ubl3, Ubqln1, Uchl1, Uqcrc2, Usp33, Vamp1, Vapa, Vapb, Vgf, Vsnl1, Wdr1, Wdr47, Xpo6, Ypel5, Ywhag,
Zc3h15, Zdhhc20, Zdhhc4, Zfr, Zmynd11, Zwint

Down-regulated or lower (269):
Glul, C1qb, P4hb, Mbp, Grcc10, Cd151, Gpx4, Laptm4b, Ywhaq, C1qc, Nrxn1, Plac8, Fkbp1a, Cct5, Tfg, Dcn, Map1b, Resp18, Mgp, Rplp0, mt-Co1, Dennd5a, Snd1, Ankrd40, Dpm3,
Mt3, C3, Pcsk1n, Crip2, Olig1, Rnf181, Rpl18a, Rab3a, Ctsb, Plxnb2, Hspb1, Bin1, Mrpl53, Ndufa9, Ndfip1, Lrp10, Rps2, Fau, Pip4p1, Serpine2, Tspan7, Nek7, Eif4g2, LOC100134871, Atp2a1,
Rpl12, Atp6v1e1, Lgals3, Hp1bp3, Kcna1, LOC688473, Ifngr1, Rps26, Pgam1, Arhgef4, Rpl10a, Penk, Rpl11, Ptgds, Tpt1, Krcc1, Park7, Rnf13, Synj1, Ndufv1, Rcc2, LOC100363838, Mfge8, Hbb, mt-Nd1,
Rpl4, Cyb5a, Tacc1, Rps4x, Cryab, Cxcl14, Atp1b3, Ptges3, Pabpc1, Bcat1, Naca, Ndufv2, Prdx2, Ahnak, Lyz2, Rpl17, Bhlhe41, Srp14, Apoe, Gabarapl2, Itm2b, Hba-a1, Tmsb4x, Rps27a, Maea,
Chpf, Cst3, Gpnmb, Ccar2, Lgmn, Cd81, Igfbp7, Ttll12, LOC100362049, Grn, Ifitm3, Canx, Nsg1, Tmed10, Rab1a, Klk6, Gstp1, Smim12, Plekhf1, Bex3, Igfbp2, Scpep1, Enoph1, Rps5, Phyhd1,
RGD1564450, Ybx1, Fxyd5, Eif5a, Acta1, Fth1, Pdpn, Rpl35, Dtd1, Mtch1, Ppt1, Hoxd9, Ccnd2, Psma6, Atp6v0e, Cd59a, Rps20, Ppia, Prnp, Ppp2r1a, Sumo3, Gpx1, LOC606294, Mlc1, Fus,
Srgn, Commd9, C1qa, Coa8, Bsg, Slc44a2, Gnas, Glrx5, Cldn5, Atpaf1, LOC100910973, Sccpdh, Pfn1, Snrpc, Rps29, Rpl19, Sdhc, Pdcd6, C4a, Aldh3a2, Rps14, Rps3, Csnk2b, Rhoc, Dusp3,
Basp1, Rundc3a, Srebf1, Rac2, Hsbp1, Slc27a4, Pigq, mt-Nd3, Npdc1, Inpp5f, Elovl1, Rps6, Tubb4b, Ucp2, Mobp, Atp5f1b, Timp1, Lgals3bp, Dync1li2, Atp5pb, Mpz, Arf1, Serping1, Atp1a2, Rpl27a,
Atp5f1e, Sgk1, Ppp4r2, Fcer1g, Ndrg1, Timm8b, Ifi27, S100b, Rras, Cnksr3, Lamp2, Arhgdib, mt-Cytb, Acadm, Ssr4, Gm2a, Macf1, Tmub2, Kif5c, Morf4l1, Irf2bp2, Eif3c, Rps10, Tmem176b, Atp5f1d,
Rps23, Rpl22, Chtf8, Ckm, RGD1565616, Dbndd2, Rps9, Iscu, Alas2, Capn7, Rps24, Rpl27, Rpsa, Tnk2, Sypl1, Podn, Nop10, Xbp1, Abhd4, Grina, Eef2, Rps18, Eef1g, Rpl15, Kpna3,
Lcn2, mt-Co2, Ftl1, Ptprn2, Timp2, Rpl8, Txn1, Ppib, Psmb5, Rps15a, Eno1, Nnat, Rpl23a, Usp20, Ndufa8, Vim, MT2A, Rpl9, Ints4

Gene list: Mouse spinal cord 18 months vs 30 months GDS1280 aging:1
Study: GDS1280
